Organism: Homo sapiens
Source: CM4AI KOLF21J CRISPRi Gene Perturbation Atlas, Harmonizome

Up-regulated genes (236):
ABCB11 ABRA ACSL6 ADH7 AGO1 AKR1C8 ALK ALX4 ANAPC15 APOBEC3H APOC2 APOL6 AQP8 AREG ARHGAP15 ARMH2 ASB15 ASCL4 ATG9A ATP5MK ATRN BCAT1 BTNL8 C10orf53 C11orf87
CACNG3 CAPS2 CC2D2B CCDC185 CCDC187 CCDC34 CCDC42 CCN5 CCNI2 CD300LF CDRT15 CEACAM21 CFAP107 CFAP126 CFL1 CHCHD5 CHRNB2 CIB4 CIDEC CLEC18B CLXN CNGB3 CNKSR1 CNTN6 COL6A3
CPLX3 CREB1 CRHBP CSAG2 CSAG3 CTSS CXorf65 CYBB CYP2D6 CYP3A4 CYP46A1 DBH DCAF12L2 DHH DKK2 DLK2 DNAH12 DSG1 EFCAB7 ELSPBP1 EMP1 ENAM ENPP7 EPOP EPPK1
ERICH3 ERICH6B ESAM ETV7 EXOC3L1 F2 FAM120B FBXO47 FCER1G FCGR2B FGF4 FOXC2 FXYD7 GALNT15 GALNT5 GC GHRH GML GPR61 GRXCR2 H1-8 HAPLN2 HIC1 HIF1A HK3
HLA-DQA1 HNRNPA0 HOXB1 HRG HSPA12B IAPP IER5L IGLON5 IL12RB1 IL17REL IL1R2 IL23R INHBB IRX1 ITGA8 ITIH2 IZUMO1 KCNK3 KCNK9 KCNV1 KIAA1210 KLRD1 KRT15 LGALS7B LIMS4
LYVE1 MC5R MEIOSIN MGMT MLC1 MORC1 MPHOSPH10 MS4A6E MUC17 MYL10 MYLK4 MYZAP NCF1 NDUFS2 NECTIN1 NHERF1 NLRP8 NRAP NTSR2 OCM OPRM1 OR2L2 OSTN P2RX1 P2RX3
P4HA1 PAPPA2 PAX6 PCDHGA4 PCDHGB5 PDILT PEX5 PF4V1 PGD PIK3CG PLAAT2 PLCXD3 POU3F2 PRR35 PSG1 PTCH2 PTH1R PTPRT QSER1 RAX RDH8 RFX6 RNF135 RNF180 RNF2
ROCK2 ROPN1 RPS7 SCFD1 SDF2 SDR16C5 SDR9C7 SELL SFXN2 SLC10A6 SLC12A3 SLC22A16 SLC22A24 SLC35F4 SLC38A3 SLITRK6 SPANXC SPINK7 SSH1 ST6GALNAC2 STAP1 STOML3 TAS2R13 TAT TBC1D3L
TCL1B TERB2 TGM3 TIGD3 TIGIT TIMM8B TLR7 TMEM248 TMEM71 TMEM86B TMPRSS15 TMSB15B TNFSF13B TNR TRIM55 TSGA10 TTC9B UBE2NL UBE4B UCP1 UFSP1 UMOD UQCRH VSIR VWA3B
ZAR1L ZBED8L ZBTB11 ZC3H11D ZG16B ZNF33B ZNF583 ZNF600 ZNF705A ZNF726 ZNF765

Silenced gene: PGR
